# Genes Up-Regulated In Human Microglia During Aging PMID28671693

Organism: Mus musculus
Source: Enrichr library HDSigDB Mouse 2021
Set type: gene signatures collected for Huntington's disease research
Resource: https://www.hdinhd.org/

Genes (172):
A1bg, Abi3bp, Acap1, Accs, Adam21, Adamts15, Adgra3, Adgrb3, Adgrg6, Agap2, Ahnak, Aim2, Arap2, Arl4c, Asap3, Atp2b4, B3galnt1, B3gnt7, Bahcc1, Cacna1f, Calhm2, Ccdc149, Ccdc85c, Cd163, Cdh3,
Ceacam2, Cfap44, Cfi, Chml, Chst13, Clec5a, Cpne8, Cracr2b, Crtc3, Cxcr4, Cyp27a1, Ddhd2, Ddo, Depp1, Dmkn, Dock1, Dock5, Dse, Dusp22, Emp2, Enpp4, Eps15, Esr1, Fam168a, Fam241b,
Fbxo16, Foxp1, Fpr-rs7, Fpr3, Frmd4b, Galnt6, Gas2l2, Gbp2b, Gbp5, Gcnt4, Gdf1, Ggt1, Gng12, Gpr141, Gpr155, Gprc5c, Gsap, Gypa, Heatr4, Hook1, Hoxb2, Hoxb7, Igf2r, Il15, Iqgap1,
Irf4, Kcnn4, Kdm3a, Ltbp2, Ltbp3, Lzts2, Mctp1, Megf9, Mir100hg, Ms4a4a, mt-Atp6, mt-Atp8, mt-Nd4, Myo1d, Naaladl2, Ndst1, Nfe2l3, Nfia, Nfix, Nlgn2, Nme8, Nrp1, Nrp2, Nxf3, Obsl1,
P2rx1, Parp3, Patl2, Pbx3, Pcdhga2, Pcdhga4, Pcdhga5, Pcdhga6, Pcdhga7, Pcdhga8, Pcdhgb2, Pcdhgb4, Pgm1, Plekhg3, Plxnc1, Pmfbp1, Ppil3, Ppp1r1c, Ppp1r3c, Ppt2, Prkcz, Pstpip1, Pth2r, Ptk6, Ptk7,
Ptpn22, Rbp7, Rbpj, Rhobtb3, Ric3, Rnf144b, Robo4, Runx3, Sarm1, Sema4a, Sh3pxd2a, Slc2a10, Slc4a8, Slc5a5, Slc9a7, Smarcd3, Snapc1, Sox13, Spata9, Spats2l, Spon1, St6galnac2, Stard13, Sult1a1, Tbc1d10c,
Tcf4, Tec, Tfap4, Tgfbi, Thrb, Tmco6, Tmem204, Tmem26, Tmem65, Tmem71, Tnfaip2, Tnfrsf14, Tnip3, Tpbg, Trps1, Tvp23a, Txnrd3, Uaca, Ugcg, Usp43, Vegfa, Vwce

Study: PMID:28671693
